CPC006 SKLU1 6H-cyt997-1.0
Homo sapiens, Enrichr library LINCS L1000 Chem Pert

Set type: genes differentially expressed after treatment with a drug or compound
Resource: https://clue.io/

Up-regulated or higher (93):
- APBB1 (amyloid beta precursor protein binding family B member 1)
- LPCAT4 (lysophosphatidylcholine acyltransferase 4)
- L1CAM (L1 cell adhesion molecule)
- LHX1 (LIM homeobox 1)
- AMIGO2 (adhesion molecule with Ig like domain 2)
- FGF14 (fibroblast growth factor 14)
- KCNK15 (potassium two pore domain channel subfamily K member 15)
- MRPS12 (mitochondrial ribosomal protein S12)
- HDC (histidine decarboxylase)
- KERA (keratocan)
- ITGB3BP (integrin subunit beta 3 binding protein)
- CSF2RA (colony stimulating factor 2 receptor subunit alpha)
- PNMA2 (PNMA family member 2)
- RRN3 (RNA polymerase I transcription factor RRN3)
- TMEM161A (transmembrane protein 161A)
- COPS7B (COP9 signalosome subunit 7B)
- PPIA (peptidylprolyl isomerase A)
- TMX1 (thioredoxin related transmembrane protein 1)
- CDH6 (cadherin 6)
- COL1A1 (collagen type I alpha 1 chain)
- ITPR3 (inositol 1,4,5-trisphosphate receptor type 3)
- IL6ST (interleukin 6 cytokine family signal transducer)
- CARMIL1 (capping protein regulator and myosin 1 linker 1)
- NR4A1 (nuclear receptor subfamily 4 group A member 1)
- MTERF4 (mitochondrial transcription termination factor 4)
- LGALS8 (galectin 8)
- SYT1 (synaptotagmin 1)
- MIIP (migration and invasion inhibitory protein)
- HERPUD1 (homocysteine inducible ER protein with ubiquitin like domain 1)
- ALDH7A1 (aldehyde dehydrogenase 7 family member A1)
- PTPN21 (protein tyrosine phosphatase non-receptor type 21)
- TCFL5 (transcription factor like 5)
- GRM4 (glutamate metabotropic receptor 4)
- YIPF1 (Yip1 domain family member 1)
- KDM4A (lysine demethylase 4A)
- APMAP (adipocyte plasma membrane associated protein)
- TRAM2 (translocation associated membrane protein 2)
- LEPR (leptin receptor)
- HMOX1 (heme oxygenase 1)
- HS3ST1 (heparan sulfate-glucosamine 3-sulfotransferase 1)
- TRPM3 (transient receptor potential cation channel subfamily M member 3)
- GGA2 (golgi associated, gamma adaptin ear containing, ARF binding protein 2)
- DNAI2 (dynein axonemal intermediate chain 2)
- CCHCR1 (coiled-coil alpha-helical rod protein 1)
- RMI1 (RecQ mediated genome instability 1)
- HLA-DRA (major histocompatibility complex, class II, DR alpha)
- RBKS (ribokinase)
- EHMT1 (euchromatic histone lysine methyltransferase 1)
- KLHL9 (kelch like family member 9)
- SYTL2 (synaptotagmin like 2)
- CDC14B (cell division cycle 14B)
- NR4A3 (nuclear receptor subfamily 4 group A member 3)
- PPFIBP1 (PPFIB scaffold protein 1)
- SYT11 (synaptotagmin 11)
- IGFBP1 (insulin like growth factor binding protein 1)
- APOE (apolipoprotein E)
- KLHL26 (kelch like family member 26)
- EYA2 (EYA transcriptional coactivator and phosphatase 2)
- ENPP1 (ectonucleotide pyrophosphatase/phosphodiesterase 1)
- IRS1 (insulin receptor substrate 1)
- DMWD (DM1 locus, WD repeat containing)
- KDM2A (lysine demethylase 2A)
- ZKSCAN5 (zinc finger with KRAB and SCAN domains 5)
- TMEM230 (transmembrane protein 230)
- LRRC14 (leucine rich repeat containing 14)
- NUSAP1 (nucleolar and spindle associated protein 1)
- PHKB (phosphorylase kinase regulatory subunit beta)
- GPX1 (glutathione peroxidase 1)
- DCSTAMP (dendrocyte expressed seven transmembrane protein)
- PRP4K (pre-mRNA processing factor kinase PRP4K)
- CACNG5 (calcium voltage-gated channel auxiliary subunit gamma 5)
- IMPDH1 (inosine monophosphate dehydrogenase 1)
- CREM (cAMP responsive element modulator)
- AP1M2 (adaptor related protein complex 1 subunit mu 2)
- TM4SF1 (transmembrane 4 L six family member 1)
- PPP1CC (protein phosphatase 1 catalytic subunit gamma)
- BNIP3 (BCL2 interacting protein 3)
- TANC2 (tetratricopeptide repeat, ankyrin repeat and coiled-coil containing 2)
- XPNPEP2 (X-prolyl aminopeptidase 2)
- NPAT (nuclear protein, coactivator of histone transcription)
- KBTBD11 (kelch repeat and BTB domain containing 11)
- LOC100508797
- OAT (ornithine aminotransferase)
- C6orf62 (chromosome 6 open reading frame 62)
- ATAD2 (ATPase family AAA domain containing 2)
- ITGA1 (integrin subunit alpha 1)
- DNASE2 (deoxyribonuclease 2, lysosomal)
- RAB11FIP2 (RAB11 family interacting protein 2)
- CD7 (CD7 molecule)
- ALDH3A2 (aldehyde dehydrogenase 3 family member A2)
- BDH2 (3-hydroxybutyrate dehydrogenase 2)
- PPFIBP2 (PPFIB scaffold protein 2)
- KLK13 (kallikrein related peptidase 13)

Down-regulated or lower (65):
CAPNS1, CTNNA1, COPB2, GRM1, ATG3, SCP2, PYGL, MIF, ZNF79, CACNB1, ACSL5, ZSCAN12, ADAMTS2, TERF2IP, CASP10, OLFM1, SNHG20, APOBEC3A, APOBEC3B, C2CD2, PHGDH, ATXN7L1, DUSP4, AGER, AURKA,
CYP1A2, CYP1A1, CAMK2B, ANGPT2, DNAAF2, ALDH9A1, TMEM267, ZNHIT2, ABAT, HOXD3, FUT6, ASMT, CPNE6, BABAM2, MBNL1, EN1, AKR7A3, OXCT1, CD55, HNRNPH2, GUK1, APEH, ATF7IP, ZNF783, ZNHIT3,
ABCA1, DOCK6, CAPRIN1, AICDA, CCR3, MAN2B1, FRS2, GREM2, GPATCH8, RXYLT1, PRR5, CASP6, ZNHIT6, GYG2, CDKN2A
